Set: Raltitrexed_SW 1271
Species: Homo sapiens
Database: Harmonizome dataset Tahoe Therapeutics Tahoe 100M Perturbation Atlas
Description: Raltitrexed perturbation in SW 1271 cell line (Tahoe Therapeutics)
Set type: drug perturbation
Association: gene-drug perturbation associations by differential expression of gene following drug perturbation
Measurement: gene expression by RNA-seq

Increased expression (100):
- FNDC3B (fibronectin type III domain containing 3B)
- TPT1 (tumor protein, translationally-controlled 1)
- SVIL (supervillin)
- DSCAM (DS cell adhesion molecule)
- PLOD2 (procollagen-lysine,2-oxoglutarate 5-dioxygenase 2)
- HIVEP2 (HIVEP zinc finger 2)
- AGAP1 (ArfGAP with GTPase domain, ankyrin repeat and PH domain 1)
- BIRC3 (baculoviral IAP repeat containing 3)
- LOC112694756 (uncharaterized LOC112694756)
- ZNF638 (zinc finger protein 638)
- MACF1 (microtubule actin crosslinking factor 1)
- SMAD3 (SMAD family member 3)
- ABL2 (ABL proto-oncogene 2, non-receptor tyrosine kinase)
- MAP3K2 (mitogen-activated protein kinase kinase kinase 2)
- HSPA8 (heat shock protein family A (Hsp70) member 8)
- HNRNPU (heterogeneous nuclear ribonucleoprotein U)
- ATXN1 (ataxin 1)
- TXNIP (thioredoxin interacting protein)
- FMNL2 (formin like 2)
- ITGA2 (integrin subunit alpha 2)
- SPTAN1 (spectrin alpha, non-erythrocytic 1)
- CRIM1 (cysteine rich transmembrane BMP regulator 1)
- AHNAK2 (AHNAK nucleoprotein 2)
- ATP2B1 (ATPase plasma membrane Ca2+ transporting 1)
- ERO1A (endoplasmic reticulum oxidoreductase 1 alpha)
- UBR5 (ubiquitin protein ligase E3 component n-recognin 5)
- TRIO (trio Rho guanine nucleotide exchange factor)
- PPP4R4 (protein phosphatase 4 regulatory subunit 4)
- ZNF292 (zinc finger protein 292)
- GOLGA4 (golgin A4)
- SRRM2 (serine/arginine repetitive matrix 2)
- NEDD4 (NEDD4 E3 ubiquitin protein ligase)
- PRR16 (proline rich 16)
- MBD5 (methyl-CpG binding domain protein 5)
- ELL2 (elongation factor for RNA polymerase II 2)
- ANGPTL4 (angiopoietin like 4)
- PLEC (plectin)
- SQSTM1 (sequestosome 1)
- NPTN (neuroplastin)
- TUT7 (terminal uridylyl transferase 7)
- SEMA4B (semaphorin 4B)
- ITSN2 (intersectin 2)
- EZR (ezrin)
- BTG1 (BTG anti-proliferation factor 1)
- P4HA1 (prolyl 4-hydroxylase subunit alpha 1)
- GNPDA1 (glucosamine-6-phosphate deaminase 1)
- KDM4B (lysine demethylase 4B)
- EPAS1 (endothelial PAS domain protein 1)
- AKAP13 (A-kinase anchoring protein 13)
- EIF4G1 (eukaryotic translation initiation factor 4 gamma 1)
- TM4SF1 (transmembrane 4 L six family member 1)
- LRCH3 (leucine rich repeats and calponin homology domain containing 3)
- MAP3K20 (mitogen-activated protein kinase kinase kinase 20)
- AFDN (afadin, adherens junction formation factor)
- GPHN (gephyrin)
- CASP4 (caspase 4)
- RIGI (RNA sensor RIG-I)
- RBM25 (RNA binding motif protein 25)
- BMERB1 (bMERB domain containing 1)
- RNF145 (ring finger protein 145)
- NGLY1 (N-glycanase 1)
- SMYD3 (SET and MYND domain containing 3)
- RPS12 (ribosomal protein S12)
- PGK1 (phosphoglycerate kinase 1)
- ATRN (attractin)
- ANO6 (anoctamin 6)
- EIF1 (eukaryotic translation initiation factor 1)
- SPAG9 (sperm associated antigen 9)
- SRSF4 (serine and arginine rich splicing factor 4)
- FBXL7 (F-box and leucine rich repeat protein 7)
- NIBAN2 (niban apoptosis regulator 2)
- BHLHE40 (basic helix-loop-helix family member e40)
- DIAPH1 (diaphanous related formin 1)
- B4GALT5 (beta-1,4-galactosyltransferase 5)
- ARB2A (ARB2 cotranscriptional regulator A)
- SLC35F2 (solute carrier family 35 member F2)
- RPL35A (ribosomal protein L35a)
- PHF21A (PHD finger protein 21A)
- NT5E (5'-nucleotidase ecto)
- SLC2A13 (solute carrier family 2 member 13)
- NCOR2 (nuclear receptor corepressor 2)
- TMEM14B (transmembrane protein 14B)
- PHF3 (PHD finger protein 3)
- SMC5 (structural maintenance of chromosomes 5)
- PACS1 (phosphofurin acidic cluster sorting protein 1)
- PRRC2B (proline rich coiled-coil 2B)
- UBR4 (ubiquitin protein ligase E3 component n-recognin 4)
- JMJD1C (jumonji domain containing 1C)
- ARRDC3 (arrestin domain containing 3)
- TENT2 (terminal nucleotidyltransferase 2)
- PARP4 (poly(ADP-ribose) polymerase family member 4)
- XRN1 (5'-3' exoribonuclease 1)
- RORA (RAR related orphan receptor A)
- EPB41L2 (erythrocyte membrane protein band 4.1 like 2)
- IMMP2L (inner mitochondrial membrane peptidase subunit 2)
- STAT3 (signal transducer and activator of transcription 3)
- TMEM245 (transmembrane protein 245)
- NOL3 (nucleolar protein 3)
- LNPEP (leucyl and cystinyl aminopeptidase)
- CNOT4 (CCR4-NOT transcription complex subunit 4)

Decreased expression (100):
VIM, GAPDH, HSP90AA1, ITCH, VCL, DTNA, HSPA5, POTEF, NUCKS1, MT2A, DNER, ZC3HAV1, FNDC3A, APLP2, NFAT5, GLG1, CSNK1A1, LDHA, HMGA2, GNAS, PTMA, TRA2A, SRGAP1, NCOR1, TAOK1,
PFN1, LAMA5, TMEM123, SMC4, HMMR, CLTC, ADNP, CENPF, PITPNC1, RABGEF1, ZEB1, N4BP2L2, PAN3, SNX14, RBPJ, TPX2, PKM, ASPM, TOP2A, EGR1, ZFAND6, AHNAK, TRMT11, ASAP1, MAPKAP1,
DOCK4, FTL, THBS1, NCEH1, STK4, UGGT2, SCFD1, ATP5F1E, RPL36AL, ZNF721, CKAP2, RNASE1, APOLD1, IGFBP3, TPM4, ANKRD28, KMT2E, HILPDA, NLK, ARHGAP26, EIF4A1, PTGES2, CDK14, DYNC1LI2, RAD50,
MDM4, PCCA, CENPE, SCAPER, INTS6, SRSF11, QKI, ZNF217, TAS2R14, ECT2, KLC1, KIF4A, CBFA2T2, SGO2, UBE2B, WWC1, TPI1, OSMR, ADAM10, EP300, PHF20, SMURF2, GSK3B, PKN2, FERMT2
